Organism: Homo sapiens
Source: Enrichr library LINCS L1000 Chem Pert
Set type: genes differentially expressed after treatment with a drug or compound
Resource: https://clue.io/

Up-regulated or higher (9):
- ADH5 (alcohol dehydrogenase 5 (class III), chi polypeptide)
- C6orf62 (chromosome 6 open reading frame 62)
- CAPN10 (calpain 10)
- CLCN7 (Cl-/H+ antiporter 7)
- ETV2 (ETS variant transcription factor 2)
- HCCS (holocytochrome c synthase)
- IQGAP1 (IQ motif containing GTPase activating protein 1)
- PNP (purine nucleoside phosphorylase)
- PROS1 (protein S)

Down-regulated or lower (9):
- ELP1 (elongator acetyltransferase complex subunit 1)
- ATP6V1D (ATPase H+ transporting V1 subunit D)
- ZNF862 (zinc finger protein 862)
- JMJD6 (jumonji domain containing 6, arginine demethylase and lysine hydroxylase)
- DNAJC4 (DnaJ heat shock protein family (Hsp40) member C4)
- DAXX (death domain associated protein)
- POP4 (POP4 ribonuclease P/MRP subunit)
- STAT5B (signal transducer and activator of transcription 5B)
- HLA-DMA (major histocompatibility complex, class II, DM alpha)

Set: CPC020 MCF7 24H-tamoxifen citrate-10.0
